Gene list: CRCGN014_HEPG2_3H:N10
Species: Homo sapiens
Database: Harmonizome dataset Carcinogenome Chemical Perturbation Carcinogenicity Signatures
Description: sodium (e)-4-hydroxy-3-((4-sulfonatonaphthalen-1-yl)diazenyl)naphthalene-1-sulfonate 21.89 um perturbation at 3 h in HEPG2 (Carcinogenome)
Set type: small molecule perturbation
Association: gene-small molecule perturbation associations by differential expression of gene following small molecule perturbation
Measurement: gene expression by L1000 assay

Increased expression (13):
TIMM22, PPARG, CYCS, JADE2, ABHD6, NUDT9, IKBKE, DDX42, ECH1, JOSD1, RAP1GAP, DYRK3, GATA2

Decreased expression (13):
- IARS2 (isoleucyl-tRNA synthetase 2, mitochondrial)
- MAPK13 (mitogen-activated protein kinase 13)
- STAT1 (signal transducer and activator of transcription 1)
- ITFG1 (integrin alpha FG-GAP repeat containing 1)
- TXNDC9 (thioredoxin domain containing 9)
- CDC20 (cell division cycle 20)
- AZGP1 (alpha-2-glycoprotein 1, zinc-binding)
- PECR (peroxisomal trans-2-enoyl-CoA reductase)
- TOR1A (torsin family 1 member A)
- OXA1L (OXA1L mitochondrial inner membrane insertase)
- RALA (RAS like proto-oncogene A)
- SNX11 (sorting nexin 11)
- FUBP3 (far upstream element binding protein 3)
